# Qi Jing Sheng Bai GSE120707 2

Organism: Mus musculus
Source: Enrichr library RNAseq Automatic GEO Signatures Mouse
Set type: genes differentially expressed between conditions of a GEO RNA-seq study

Up-regulated or higher (250):
Nkg7, Ocrl, Msantd3, Def6, Ap3s1, Dtx4, Uggt1, Chdh, Mfsd1, Pcyox1, Cd63, Rpl32, Adss1, Tpi1, Fn1, Sbno2, Rpl7a, Kcnab2, Gng12, Tmem43, Cdca7l, Lmnb2, Rps8, Vps53, Card9,
Adgrg3, Tiam1, Slc39a11, Tnfrsf1b, Prelid1, Pgm2, Nucb2, Rpn2, Rpl28, Abhd11, Top3b, Prom1, Etfb, Myd88, Tmbim6, Eef1a1, Ctdspl, Atp6v0c, B4galt6, Ramp1, Ddost, Ssr4, Mpo, Trim45, Slc75a1,
Nudt3, Rpl8, Il1rl2, Kdelr2, Rplp2, Mgat5, Ass1, Vwa8, Nrg1, Dctn1, Rpl28-ps1, Gba1, Emilin1, Cope, Ms4a4a, Myo7a, Rrbp1, Hspg2, Rnaset2a, Ampd2, Dio2, Srgn, P4hb, Sh3bp1, Mefv,
Got2, Lrp1, Gstm4, Marveld1, App, Parvg, Alas1, Klhl5, Csf2rb, Ifitm2, Ppm1h, Smad1, Ms4a6d, Impa2, Pdcd4, Cebpa, Slc25a5, Chst11, Ncln, Prkar2a, Itga5, Atp6ap2, Tfec, Plxnd1, Ern1,
Rpsa-ps10, Dpp9, Rnpep, Tpm3-rs7, Rps15, Tspoap1, Ppm1f, Ctbp2, Prtn3, Ccl9, Gab2, Gm13394, Klf9, Fkbp5, Arhgdia, Fdps, Gsto1, Rplp0, Fndc3b, Poll, Plod3, Glud1, Gm28437, Tom1, Abcc4,
Deptor, Vdac2, Krtcap2, Eno1, Gla, Anxa5, Esyt1, Cln6, Pgm1, Ppt2, Aldoa, Elovl5, Surf4, Gatm, Hexa, Tmed10, Aph1a, Dnajc6, Gfi1, Dynlt5, Eef2, Atp8b4, Plec, Aldh4a1, Tagln2,
Zfp518b, Sptlc2, Plscr3, Gpc1, Plppr3, Adam15, Gusb, Dock9, Slc36a1, Flt3, Jak3, Gapdh, Il15ra, Bak1, Vim, Tm7sf3, Mapkapk3, S100a1, Bace1, Tgfbi, Frrs1, Col4a2, Sec61b, M6pr, Slc68a1,
Dpep2, Npc2, Pgk1, Nebl, Rps11, Lrpap1, Ikbke, Cmtm7, Slc35c1, Tmem248, Pfkl, Rnaset2b, H6pd, Scamp1, Cdk6, Tbc1d9b, Spn, Otulinl, Rpl27-ps3, Grn, Ctsz, Mlec, Cst7, Eif3l, Cbx4,
Pecr, F10, Aprt, Cuedc2, Dnajc13, Syngr2, Ttc39c, Afap1, B4galnt1, Nrg2, Ctsl, Rpl6, Tmed3, Ptgr1, Edem2, Pgam1, Rpl14, Prss57, St7, Sema6b, Rps2-ps10, Ptpn7, Frmd6, Ms4a3, Xbp1,
Sel1l, Plac8, Ctsg, Man2b2, Egln3, Soat1, Lamp1, Eef1b2, Adap1, Col4a1, Palm, Rps21, Gstm1, Pfkp, Gsr, Mapkapk2, Ltbr, Rps2, Galns, Bri3bp, Ifngr1, Etv6, Elane, Gm7336, Lbp

Down-regulated or lower (250):
Slc25a51, Slamf6, Uros, Spta1, Tmcc2, Ralgps2, Tspan33, Ppm1l, Ypel4, Dnaja4, Josd2, Alox15, Ighj4, Mylk3, Slc43a1, Ppp1r15a, Trp53i11, Cyb5a, Me1, Ccr3, Blnk, Cd22, Marchf8, Klra4, Grap2,
Tfrc, Apol8, Evi5, Otub2, Hbb-bt, Gpr174, Sec14l2, Gimap4, Btrc, Tent5c, Iglc1, Hagh, Sox6, Slc6a20a, Arvcf, Ptdss2, Klhl14, Atp1b1, Tmod1, Dhrs11, Abcb10, Ncoa7, Sema4b, Angptl1, Rhoh,
Kel, Dmtn, Tnfrsf13c, Inhca, Abcg2, Dclk2, Spib, Mturn, Rag2, Il7r, Isca1, Fech, Slc6a9, Trim59, Pafah1b3, Siglecg, Igll1, Tifa, Mtfr1, Akap12, P2ry10, Fcrla, Gm42543, Foxo3, Reln,
Slfn14, Gm28693, Cacna1i, Tspo2, Arl4a, Cdkl1, Cd55, Igkv3-5, Rasgrp1, Pde7a, Uba1y-ps1, Iglj3p, Sptb, Btnl10, Rnf11, Hivep2, Hbb-bs, Epb42, Isg20, St3gal6, Ighm, Chac2, Pcyt1b, Alas2, Hba-a1,
Pou2af1, Snca, Rsad2, Fhdc1, Sdc4, Slc25a38, Gzma, Rhd, Prxl2a, Ighv3-6, Gm6055, Igkj2, Rlig1, Scd1, Slc22a23, Tmem45a2, Memo1, Scoc, Dennd5b, Il1rn, Ubac1, Lef1, Cecr2, Serinc5, Mgst3,
Cd36, Ebf1, Prkce, Pkhd1l1, Tmem120b, Xpo7, Bank1, Acp1, Map4k5, Asb1, Cpm, Ms4a1, Yod1, Mims2, Gm8828, Gbp9, Fam220a, Cadm3, Cplx2, Hbq1b, Gpr155, Plaat3, Bmal1, Hectd4, Tfdp2,
Nxpe2, Iglv3, Fn3k, Pigq, Ablim1, Trim10, Ptp4a3, Bach2, Card11, Rnf145, Niban3, Samd11, Dmxl1, Hmbs, Bsdc1, Cnp, Ccdc24, Rab3il1, Tspan8, Camsap2, Arl5c, Btla, Tom1l1, Ube2o, Myl4,
Cd79b, Foxo1, Sh3tc2, Bcl7a, Irs1, Ppox, Rnf123, Marchf2, Mgll, Sbk1, Ighd, Itsn1, Gm45062, Bst1, Cd79a, Blvrb, Ighv15-2, Hemgn, Atg4a, Snn, Myo1e, Epb41, Cd24a, Scrn3, Vopp1,
Fn3krp, Paqr9, Fam117a, H2-T24, Nipa1, H2-Ob, Ell2, Pdzk1ip1, Glcci1, Urod, Ighv2-9-1, Snx22, Aldh1a1, Slc25a37, Iglc2, Rbm38, Usp32, Ikzf3, Ackr1, Gypa, Ranbp10, Pde4b, Gch1, Pgm2l1, Igkv6-20,
Igkj5, Iglj3, Igkc, Ighv10-1, Zfp318, Cd72, Igkj3, Cr2, Zfp831, Cdr2, Marchf3, Iglc3, Dnajb2, Bpgm, Slamf7, Gabbr1, Vpreb3, Cacna1e, Chst3, Mboat2, Marchf5, Blk, Igkj1, Igkv15-103, Arhgef12

Study: GSE120707
